CRCGN008_HEPG2_24H:I03
Homo sapiens, Harmonizome dataset Carcinogenome Chemical Perturbation Carcinogenicity Signatures

methotrexate 5.17 um perturbation at 24 h in HEPG2 (Carcinogenome)

Set type: small molecule perturbation
Association: gene-small molecule perturbation associations by differential expression of gene following small molecule perturbation
Measurement: gene expression by L1000 assay

Increased expression (172):
TIMP2, CNPY3, INPP1, DNAJB2, TUBB6, KIFBP, LSR, IER3, IGFBP3, PPARG, GLRX, INPP4B, ACOT9, S100A4, MVP, CIAO3, CCDC92, BACE2, NOTCH1, SQOR, LGALS8, RRAGA, CCP110, DDB2, DUSP6,
AMDHD2, GATA2, LCN2, FOS, SPAG7, METRN, ANTKMT, CLPX, TRIB1, CYCS, SLC35F2, TERF2IP, ITFG1, TWF2, RALB, MICALL1, P4HA2, LOC124907782, CST7, LAP3, NPC1, JADE2, ZFP36, AMOTL2, SOX4,
CD2, GOLT1B, GNG12, ECD, CCNH, SPSB3, PMAIP1, TGFB1I1, GBE1, MCOLN1, CD58, STXBP2, ARL6IP5, PXDC1, IKBKE, FBN1, TNFRSF12A, LIMA1, S100A13, IGF2R, SKIC2, KHDC4, CYTH1, PTCRA, FAT1,
MGRN1, PLSCR3, CDPF1, PMM2, CDK7, GZMK, NANOS3, GTPBP8, BLVRA, TBC1D15, ATP6V1H, MTHFD2, RHBDF1, CLTB, NBAS, EDN1, GZMA, MBNL2, RASGRP1, PPP1R13L, ARHGAP10, ITGAV, SUN2, SERINC1, EGR1,
FBXO7, IL7R, ARAP2, ATP6V1E1, ATP1B1, TXNRD1, XAB2, RABEP2, MED15, CASC3, ALDH1A3, XPC, TMEM135, DYNC1I2, PTGES, GIPC1, ITGBL1, SEC24C, YIPF3, PRKCD, ANGPTL4, MAFF, INPP5K, CTNNAL1, ACTN4,
CCL5, PTPN3, DOHH, BIRC3, FRG1, ELAVL3, WIPF1, P3H3, DYNLT3, CD55, MAPK8IP3, CDC25B, PRSS22, TMEM59, DDX54, SFXN3, CD8A, MYO6, PNKP, DUSP4, ITGB5, TAC4, SQSTM1, LTB, SYF2,
GNB5, DRAP1, GARRE1, WDR13, RFNG, GBA1, OPTN, DCK, SPTAN1, DHRS7, BORCS6, ELP3, CUL7, ARID4B, POLH, PRPF38B, NT5E, CMPK1, IL2RB, DNAJC1, ANXA4, CHN1

Decreased expression (439):
CDC20, ISOC1, NT5DC2, PSRC1, PLK1, ANKRD10, ST6GALNAC2, CPSF4, ZDHHC6, FGFR4, CEBPA, CCNB1, IDH1, OXA1L, DDX3Y, HMGCR, HMGCS1, IARS2, RUVBL1, HLA-DMA, FASTKD5, BIRC5, AURKB, LDHD, TNFRSF21,
NIT1, ZMIZ1, DDIT4, NLRP2B, TCTN1, RPIA, MAPKAPK5, RFC2, LBR, UBE2C, LAGE3, TOP2A, PSMG1, HSD17B11, TCERG1, POLE2, DSG2, GNAS, DHX29, GSTM2, B4GAT1, NENF, PECR, RBM15B, ITGAE,
ZNF586, CCNA2, SH3D19, SOAT2, MIS18A, STUB1, VAT1, FAM184A, LIN28A, GDPD5, MRPL12, ZIC3, PIPOX, CDK1, CRIPTO3, DNAAF5, MYC, DNMT3B, PSMD2, LRRC2, G3BP1, LYRM1, ARPC1A, FIRRM, LRRTM4,
ABCB6, SPATA6, CER1, SLC37A4, AQP4, PTGES3, HADH, CFHR5, INTS3, PCDHB1, ERCC6L, POLD2, PSMA1, HEBP1, OR7E24, THAP9, PKNOX2, SLC5A4, LGR4, ST8SIA1, COX6C, ZNF334, SCG3, RPP38, ERI3,
GYG2, RFX4, CTNND2, ELAVL1, HYOU1, GCSH, UBE2S, CD320, SLC7A5, FDFT1, CLDN10, PPP1CC, GINS2, NFKBIA, AKR7A2, FBXL12, CHRNA9, TRMT5, SNAP25, MELK, MTHFSD, ARHGEF26, FAM76A, HSPA8, CA5A,
SERPIND1, JAKMIP2, MYF6, SRRD, B3GALT1, ASGR1, PDZD2, CSTF3, CASQ2, ACTN2, SCARB1, TXNRD3, SYCP1, PLEKHB1, PAFAH1B3, OR12D2, CLCN2, ZNF835, CDK4, SLC6A1, GSTM4, UQCR10, MPHOSPH6, CHEK2, TPM3,
PYCR1, NCAPD2, ADISSP, RABL3, GPLD1, TAF9B, ATP2B1, HYDIN, TRHR, CETN3, TMEM177, IFT56, ZC2HC1C, ITIH2, ATL2, LEFTY1, ADA2, GPC3, SERPINA7, ZNF606, MSH4, HMGN2, SRSF2, P2RY2, RND2,
TEX15, MYCBP, GRID2, TBC1D31, TAS2R4, TCEAL2, AURKC, SCGB1D1, CENPS-CORT, DTYMK, RIT2, SNTG1, TRIM24, SUV39H1, EMC8, CDCA3, C5, ZNF471, CYB5R1, DARS2, NANOG, RUVBL2, KDM4D, RAPSN, LOC128966622,
GOLGA6B, SCN1A, PARP1, PPP4R4, LY86, STAMBP, DPPA4, ARMCX5-GPRASP2, LOC128966586, RIMS1, KERA, DAG1, LUZP2, COL5A3, AMT, PLAAT1, CLEC4E, DTNA, ANKRD7, AURKA, TNN, HNMT, AMELX, L1TD1, MYEF2,
MAP4K4, TMEM231, IL24, AMOT, MYLK3, MATN2, PPP1CA, LRAT, CPNE2, ZBTB33, PON1, NUP62, GABRG3, ZMYM4, ISOC2, LSM6, ENTPD7, ALG8, ENTR1, PPARA, RLBP1, FRMPD1, YBX2, CAV3, GPR19,
FOXA2, JAM2, P2RY4, ACTR5, UBE3C, ITGB1BP2, HSPBP1, PIAS2, ASXL3, MAGEA8, WDR77, SALL2, AIG1, NLGN4X, CA3, MC4R, LSM4, USP53, ZIM2, MYO10, SMAD5, PDE6D, TFDP1, NLGN4Y, HMGN1,
CDKN3, RPS6KC1, ARFIP2, PRUNE1, COL1A2, IFNA16, LOC102724594, UQCRFS1, PARPBP, TMEM255A, ATP6V0B, TRDN, TARDBP, UXT, SLC6A12, CTAGE1, RPL19, GPR63, PCDHB8, SPAM1, RAB15, FOXH1, ZNF552, KIF4A, PRMT1,
NUP88, CRELD2, PDF, PCDHGA3, LMAN2L, RYR3, LGI1, CEP70, MLEC, CNTNAP2, GTF2E1, GAP43, DOK5, PMFBP1, GPR75, FN3K, PLCH1, RNF32, GAN, CCNE1, LRIG1, MYBPC2, TAF4B, SENP2, SNRNP40,
CCDC33, ZNF232, BCO1, CTNNBL1, ATF5, RIBC2, ZP2, PABPC4, PID1, ACTL7A, CTXND1, TEAD1, VEGFD, TAAR2, DIAPH3, POP5, ATP1B4, SYNJ2BP, PPFIA1, EIF4EBP2, GRM5, NUDT1, NAALAD2, AGBL2, MTCH2,
HIGD1B, RPL23A, RNF130, B3GALT5, RGN, KLF8, CEP112, MMP25, RIC3, GPC5, FBF1, ZKSCAN8, GDF3, DBF4, KLHL41, PCSK1, DYRK2, EYA3, PPWD1, COMMD9, GINS1, NR2F6, DPEP2, ENTREP2, TLL1,
COQ3, ZNF214, TRIP13, RGSL1, CCDC121, SENP7, CDCA4, DNAJC28, SOX30, SLC17A2, ATP1A2, CNTN5, USH2A, GRIA1, RPA4, OR7A17, UGGT1, TMOD1, UCP2, MYOZ3, ELP4, SLC25A13, ELOVL2, PNPLA3, LDHAL6B,
MYBPH, MLF1, MYRIP, CA10, APOBEC2, HEY2, MTNAP1, PLEKHJ1, IFITM3, RIDA, DHCR7, SCG2, RNFT2, SMPX, PGRMC1, TMEM35A, ZNF480, SEMA5A, ACSBG2, FAM117A, TMEM161A, PPP1R3A, EIF3G, WRNIP1, ECH1,
AKR1D1, CNGA3, ZNF528, IFNA7, PPEF1, RPGRIP1L, RBMXL2, SPON1, GLRX5, CYP2J2, MB, MYH7, SPA17, SLC5A7
